Gene list: Ergocalciferol-15 mg/kg in CMC-Rat-Kidney-3d
Species: Rattus norvegicus
Database: Enrichr library DrugMatrix
Set type: genes differentially expressed in rat or human cells and tissues after a compound
Resource: https://ntp.niehs.nih.gov/drugmatrix/

Up-regulated or higher (296):
Etf1, Furin, Asic3, Akr1b15, Rnf10, Sdcbp, Lrrfip1, Baat, Plac8, Psmd2, Arf4, Pmpca, Rps3a, Psma4, Adam10, Cela1, Slc39a8, Hdac6, Vmp1, Puf60, Irak2, Katnbl1, Psma6, Ddx6, Uso1,
Pgap6, Mapk6, Nme2, Cisd2, G0s2, Gadd45a, Cox19, Ube2b, Minpp1, Tsc22d1, Ctsd, Eci3, Gc, Slc6a18, Tns1, Calb1, Tmem252, Cdc50a, Mgp, Ldha, Cnn3, Hpgd, Tmem150a, Slc25a30, Proc,
Etnk1, Fos, S100b, Gpx2, Tacr1, Nat8f3, Bzw1, Grm7, Mrfap1, Gda, Lgals3bp, Tfam, Retsat, Rps20, Rarres2, Mgll, Mrps5, Hrg, Itprid2, Cryz, Ostf1, Adora3, Abtb2, Slc22a12, Creb1,
Sar1b, Nit1, Glycam1, Hrk, Enpep, Ceacam9, Bkgd, Sars1, Spp1, Slc7a12, Wdr1, Osbpl9, Cdc42, Espn, Tubb4b, Slc19a1, Nek6, Gucy1b2, Kmo, Rps19, Alad, Tnfrsf12a, Slc38a2, Mrps7, Dpp4,
Rrp7a, Msl2, Sptbn1, Ube2j2, Cotl1, Rpl32, Thnsl2, Papss2, Slc25a10, Aadat, Ctsl, Serpini2, Col6a3, LOC120102456, Gatad2b, Acadl, UGT1A6, C9h2orf69, Arfgap3, Nedd4l, Slc22a1, Pbld1, LOC103690178, Rps6, Slc35b4,
Pecr, Serpina3n, Tln2, Mesd, Tm9sf2, Glod5, Npc2, LOC120101643, Commd8, Rnls, Vps51, Tsc22d4, Galnt2, Pgk1, Tnfrsf11b, Kdelr2, Ccn2, Prom1, Il2rb, Cib1, Hmgn3, Mtmr11, Rin2, Wsb2, Pnp,
Nptxr, Mgst1, Rraga, Gsta3, Tgoln2, Stt3b, Decr1, Gnb1, Capn15, Prpsap2, Ugdh, Atp1b1, Anxa1, Acy1, Nlgn2, Cyb5a, Pxmp4, Scn4a, Hal, Slc17a5, HIST1H4B, Rhoc, Trak1, Gfm1, Tcp1,
Zc3h15-ps3, Klc4, Adtrp, Exosc2, Wfdc2, Cd63, St3gal6, Calm3, Emc3, Clu, Mgat1, Trnt1, Kti12, RGD1563521, Acsl4, Hmga2, Stat3, Pold4, LOC302085, Chd1l, Eif4a1, Sorbs1, Acaa2, Adh1c, Gss,
Aspg, Eif5, Kctd1, Rida, Rnf181, Pitpnb, Cyp4a8, Dst, Pnpla2, Txnip, Akap6, Fkbp5, Ggh, Fcgrt, Haao, Pex11a, Glul, F3, Zfp36l2, Rps8, Psmd11, Zeb1, Ppcs, Uba2, Rps11,
Slc25a25, Nap1l1, Gpha2, Havcr1, Eef1b2, Gdf15, Esd, Dapk1, Dek, Akr7a3, Nt5e, Akap4, Ttc1, Atp6v0e2, Srrm2, Cd74, Perp, Srxn1, Iah1, Prps1, Cdh1, Hnrnpk, Jade1, Cyp1a1, Gna15,
Fgl2, Cndp1, Srsf5, Dab2ip, Spsb1, Rab17, Epcam, Cpt1a, Gldc, Myo9a, Prdx1, Gstp1, Gstt3, Amfr, Cxcl11, Slc31a2, Rpl6, Col4a1, Lypla2, Trpm7, Adamts1, Snrpel1, Sec11a, Vdr, Pklr,
Snx5, Lage3, Pck1, Abi1, Slc34a2, Sult1a1, Lcn2, Ppp2cb, Smtnl2, Btg2, Ppfia4, Kcna2, Muc17, Chmp5, Dao, Rheb, Rbbp7, LOC685548, Inhbe, Ldhal1, Timm8a1

Down-regulated or lower (304):
Akr1b1, Plekhb2, Cycs, Cggbp1, Rack1, G3bp2, Apoe, Idh3g, Fkbp1a, Ncbp1, Cuta, Dcxr, RGD1565889, Cox5a, Pccb, Psph, Sod2, Defb1, Ltap1, Ctsh, Exosc5, Ccng1, Mif, Rpsa, Vkorc1,
Dgkg, Rpl10a, Atp6v1a, Lamtor1, Emc10, Cwc27, Eif4g2, Kmt5a, Folr1, Copa, Prodh2, Dnpep, Prph, Mcee, Slc4a4, Rpl29, Rtl8a, Pfdn5, Hibadh, Ppp1r1b, Inmt, Cisd3, Acp5, Hspe1, Marcks,
Atp5po, Btbd2, Sdhb, Ppp1r1a, Dusp3, Pyroxd2, S100a1, Gclc, Hsd11b2, Septin4, Glmp, Prdx2, Pgam1, Gprc5c, Dram2, Cltrn, Fbln5, Rps15, Tceal9, Ndufs6, Snx6, Bckdk, Hexa, Bola1, Adi1,
Ddc, Abhd17c, Cox7b, H1f0, Msrb1, Mecom, Tmem50b, Rnf5, Dnaaf9, Lyplal1, Uqcrc2, Prkra, Kgd4, Selenop, Alas2, Plpbp, Timm13, Fuom, Spp2, Smad5, Fbh1, Atp6v1f, Klk1b3, Apcs, Osgin1,
Cxxc5, Use1, Prr14l, Auh, Igfbp5, Thap4, Tgm2, Fmc1, Slc25a3, Lrpap1, Smim7, Kctd6, Hspa8, Tmed2, Mrpl10, Itgb1, Cyp2e1, Ehd1, Gabarap, Bri3, LOC690109, Rpl23, Mpst, Fbxo9, Acss2,
Krt7, Ermp1, Abca2, Tagln, C5h1orf210, Lrp2, Echs1, Wdfy1, Cstb, Dus1l, Grhpr, S100a4, Tnc, Tst, Fahd2a, Psme1, Ivns1abp, Ndufb10, Hao2, Pts, Hnmt, Ndufb11, Micos10, Macrod1, Abhd14b,
Tbc1d14, Vdac3, Cryab, Nipsnap1, Rpl10, Fbp1, Ndufv2, Pcbp1, Timm23, G6pc1, Cmbl, Fn3k, Snn, Aldh6a1, Sumo3, Gsta2, Eef2, Glb1, Spon1, Uap1l1, Odc1, Coa5, Tspan12, Eln, Clta,
Snx3, Tagln2, Dpp7, Kiaa1191, Selenof, PTHR1, Slc6a8, Nedd4, Mpc1, Lamp2, Ca3, Calm2, Umod, Fxyd2, LOC100910973, Ephx2, Snrnp27, Amacr, Anpep, Atp6ap2, Tmem256, Ethe1, Plod2, Gpx3, Sub1,
Isoc2b, Dio1, Tln1, Ninj1, Acads, Scoc, Cisd1, Rap1gap, Stmn1, Mpnd, Mrps23, Tle2, Sod1, Galnt11, Ctdsp1, Nrep, Gnmt, Lactb2, Ezh1, Tspan3, Ctsf, Cxcl12, Serf2, Samm50, Rbp1,
Smpd1, Nudt4, Arid2, Itm2c, Acsm2, Atp5f1a, Rpl39, Ndufa3, Ndufb7, Mrpl16, Sephs1, Ctbp1, Gatm, Anxa5, Tmem204, RGD1561181, Fmo1, Egf, Cth, P4hb, Dhtkd1, Tmem51, Cd48, Slc3a2, Immt,
Glyatl2, Atp5pb, Ldhb, Tsku, Sostdc1, Dusp7, Rnpep, Map4k3, Slc37a4, Dis3l, Crtap, Mrpl15, Shmt2, Clcnka, Ak3, Avpr2, Atp5f1d, Park7, Dlat, Ca2, Slc48a1, Atp5f1c, Akr1a1, Vegfa, Plbd2,
Slc38a3, Galm, Ces1c, Atp5mc2, Degs1, Atp5mc1, Gclm, Ahcy, Ndufa5, Ndufb5, Atp5mf, Nid2, Acadm, Hspa5, Pacc1, Nnt, Trim35, Sparc, Ndrg1, Rhot1, Mdh2, Acta2, Igfbp3, Txn1, Cs,
Mcrip2, Nudt7, Vdac2, Rab5if
